OR5W2 knockdown 96h MCF7
Homo sapiens, Enrichr library L1000 Kinase and GPCR Perturbations

Set type: genes differentially expressed after knockdown, knockout, mutation or overexpression of the named gene
Resource: https://clue.io/

Up-regulated or higher (300):
A4GNT, ACTL6A, ADAM18, ADARB1, ADD2, ADRA1A, AFF3, AGRP, AHCTF1, ALPK1, ANGEL2, ANP32CP, ARHGEF6, ARHGEF9, ASPHD1, ATP4A, ATP4B, B3GALT1, BAIAP3, BAP1, BRD7P3, BTN2A2, C3orf36, CACFD1, CACNA1E,
CADM3, CAMK1G, CATSPERG, CBFA2T3, CBLIF, CBX4, CBX6, CCDC51, CCIN, CD1C, CD244, CD38, CDC40, CDC50A, CEP164, CEP97, CFAP43, CFAP45, CHAT, CHMP5, CHRNA4, CLCA3P, CLEC1A, CLN8, CLOCK,
CNOT4, COA7, COL19A1, COQ4, COQ7, CORT, COX10, COX7C, CRBN, CRHR1, CSNK1G3, CTRB2, CTRC, CXXC1, CYC1, DAB1, DCAF1, DCSTAMP, DDIT4, DENND1C, DENND6B, DEPTOR, DHODH, DHRS3, DHX15,
DHX38, DIDO1, DLL3, DLST, DMWD, DOCK4, DR1, EDA, EEF1A1, EEF1AKMT2, ELP3, ESR1, ESRRB, EXTL1, EYA3, FAABTP, FCRL2, FGF6, FKBPL, FOXD3, FSTL4, GABPA, GABRA3, GAD2, GAS8-AS1,
GFOD1, GJA5, GJD2, GLT8D2, GNB1, GPR12, GPR39, GPR63, GPR75, GSC2, GUCY2F, H2AC13, H2AC18, H4C7, HECW1, HEYL, HNRNPA1, HOXB8, HOXD13, HPX, HSPB7, HTR3B, IDH3G, IFT57, IL11RA,
IL17B, IL18BP, IL1A, IL1B, INE1, INPPL1, INS, INTS3, ITGA9, KANSL3, KCNE2, KCNJ5, KCNJ9, KCNK5, KDM8, KIAA0753, KIR3DS1, KLHL35, KRT19P2, LARP7, LAS1L, LCOR, LOC257152, LOC441601, LPAL2,
LYPLA2, MACF1, MAGOH2P, MAK, MAP3K8, MASP1, MBD1, MBTPS1, MCF2L, MED13L, MED22, MEPE, MGC2752, MIR622, MORC2, MPI, MREG, MRPL24, MTCL2, MTRF1L, MUSK, MVD, MVP, MYEF2, MYH3,
MYO7A, NCBP1, NCDN, NECAB2, NEMF, NKTR, NPAS2, NR5A1, NUDT9, OR7E19P, P2RX2, PACS1, PCDH11Y, PCDHGA1, PCK2, PDE6A, PDE6H, PDHA1, PDHX, PDXDC1, PDYN, PIAS2, PKD2L1, PKNOX2, PMS2P4,
PNPLA3, POLD4, POLR3G, PON1, POU4F3, PRAMEF11, PRKAB2, PRMT7, PRPS1L1, PSG11, PSMB6, PYY2, QTGAL, RAB11B, RAB9BP1, RAF1, RASGRP2, RASL10A, REST, RFPL3, RFX1, RFX5, RGP1, RGS12, RHO,
RHOBTB2, RNF125, RPE65, RPGR, RPL11, RPL35A, RPL5, RPS3A, RREB1, S100A4, SCARB1, SCO2, SEMA3F, SETDB1, SFI1, SLC17A9, SLC28A2, SLC30A4, SLC35E2B, SLC4A10, SLC6A7, SLC7A5, SMC3, SNRPN, SNTB1,
SNTG2, SNX2, SOX1, SPATA31F2P, SPP2, SPR, SPTAN1, SPTBN5, SRSF8, SSX2IP, ST8SIA5, SUSD4, SYN3, SYNGR1, TAAR5, TACR3, TAF1, TBC1D1, TBX5, TEDC2, TEX13B, TFPT, TMEM134, TNP2, TPT1,
TRPC5, TRPC7, TUB, URI1, VAV3, VEZT, VPS53, WIZ, WNT2B, YTHDF3, ZER1, ZIC3, ZNF154, ZNF208, ZNF224, ZNF274, ZNF286A, ZNF331, ZNF419, ZNF500, ZNF549, ZNF692, ZNF79, ZP2, ZSCAN32

Down-regulated or lower (300):
NCLN, ZNF410, SLC6A2, RAP1B, MROH9, SRRD, SAR1B, USH2A, WDCP, CD226, SYT12, PCDHGB6, SLC25A12, UTP25, DDX19A, CDKAL1, SLC33A1, POLR2C, PTPN21, KCNV2, UBA7, MAP3K9, ETV5, GNRHR, TYRO3,
PPEF2, PARVB, SUPT6H, CADPS, EXOG, PAK2, NOL6, ABCB9, PPFIA2, KIN, SLC35C1, LRRC37BP1, CTNNBL1, ANAPC1, CCDC9, CYLC1, RANBP10, SEC14L4, MTR, STMN2, PROP1, KIR2DS5, SDAD1, KIAA1661, NPHP4,
MRGBP, VAMP2, CTAGE1, TREX1, PTENP1, POU6F1, HMGCS1, KRT37, PLXNB2, ADGRB3, IFNA10, SLC37A4, TTC38, SIRT3, HECTD4, RIMS1, SPACA1, ZNF200, GAN, DDC, TRPV1, ESD, RIPPLY3, RIN1, DHRS12,
MMP24, SLC67A2, KIAA0087, RFX3, NAT8, IRGQ, KRT24, UBE2D1, PHF7, WDR70, VPS33B, EFR3B, ZBTB14, NF1, AKIRIN2-AS1, ANXA2, LHCGR, MARCHF2, TJP1, SQSTM1, CRTAM, PDCD11, TRPC1, RPS6KA3, MIA2,
CEND1, AEN, CCDC170, IL9, NUDT7, DGCR5, SIRPB1, MINAR1, TRPM3, KIAA1614, CALCR, INTS11, ERAP2, SLC6A5, HOXC5, HJURP, TUBB6, BRAF, SIGLEC8, FUT5, VPS9D1, LIM2, CT55, TAS2R8, LMX1B,
MAGEB3, MAP3K20, EPB41L2, KANK3, PDIA2, FOXE3, TYMS, RIPOR1, H2BC13, GSN-AS1, THNSL2, THAP11, CYP24A1, GTF3C2, CCDC85B, HNF4G, TEX41, TCF3, SIX6, ACRV1, SNAP91, SENP2, TUBG2, IL17A, MET,
CCL13, ZNF157, TRIM48, FAM13B, CA5B, SLC5A6, CYP2A13, NUP42, ITGAV, CENPI, ATP6V0A2, LGALS14, SMIM2, NAGK, TMEM214, HAND1, NFKB2, VDAC1, SLC6A20, SMO, GLI1, GINS3, SCN7A, GDAP2, AMBP,
ZBTB7B, USP19, TMEM209, MYL10, ZFR2, CACNA1G, DKK4, TIPARP, AKAP1, ARFRP1, KRT81, TMEM127, CCDC144A, TRAPPC9, MST1L, PI4KB, PRKAA2, SYDE1, CEMIP2, KRT7, PLEKHA1, PANK2, KLHL41, OSGIN1, ZMYM2,
HDGFL3, LRRC75B, DKKL1, DPEP3, ATP6V1G2, ABAT, ACADS, HEATR1, PROZ, KIR3DX1, EPN1, LDHAL6B, HS2ST1, SMPD1, NPAS3, CARD9, SLC44A1, YWHAB, GPR45, PDE1C, MMP25, CDC42, DPEP1, MEF2D, CCDC30,
KDM4D, ADGRD2, VN1R1, NKX2-8, TMPRSS3, RETN, IL3RA, SLC25A30, ELAC1, GLP1R, PCDHA10, LARP6, GMPR2, STARD8, DDT, CHMP1A, CDK5R1, SLC26A4, TTBK2, RUFY1, ADAT1, DIO1, SLC7A1, ALKBH1, RASAL2,
CTF1, NOS1, FBXW10B, GPATCH8, PRO2012, HTR1A, PTPRJ, TMEM242, CTNNA2, NUP62CL, MSH6, AKIP1, EDDM3A, NFKBIA, WDR77, ABCA1, CCDC40, PALB2, PLCG1, EIF5A2, MICOS10P1, DBNDD1, PLEKHM2, PADI4, KCNC3,
TRIM33, BLCAP, MAP6D1, ZNF287, RWDD2A, RERGL, IQCB1, HYMAI, NPHP1, P4HTM, OPN1SW, AMELX, NPAT, DNASE1, ARMH3, CCDC181, OR3A2, GP2, CACNG1, AFF2, CDK4, CACNA2D1, REEP2, IL1RAPL1, HRH4
